Organism: Homo sapiens
Source: Harmonizome dataset Carcinogenome Chemical Perturbation Carcinogenicity Signatures
Set type: small molecule perturbation
Association: gene-small molecule perturbation associations by differential expression of gene following small molecule perturbation
Measurement: gene expression by L1000 assay

Increased expression (18):
DDX42, E2F2, ABHD4, CNRIP1, APBB2, YTHDF1, ABL1, COX6A1, TUBB4B, EPN2, PARN, PRDX1, CBR4, MGST3, FAM32A, ACAA1, HNRNPA2B1, HMBOX1

Decreased expression (23):
TES, TIMM9, CDK4, BID, PCCB, IFRD2, TTC4, CEPT1, MAPKAPK3, METTL1, SPAG4, FHIT, TUSC2, RRP9, APEH, UCHL3, HAX1, BAK1, FAM50B, MRPL58, ACYP2, JMJD4, TMEM115

Set: CRCGN016_MCF10A.TP53.M_24H:J24
pyrazinamide 11.11 um perturbation at 24 h in MCF10A.TP53.M (Carcinogenome)
